# PPT2

Organism: Homo sapiens
Source: Harmonizome dataset CM4AI KOLF21J CRISPRi Gene Perturbation Atlas
Set type: gene perturbation
Association: gene-gene perturbation associations by differential expression of gene A following perturbation of gene B
Measurement: gene expression by RNA-seq

palmitoyl-protein thioesterase 2. This gene encodes a member of the palmitoyl-protein thioesterase family. The encoded glycosylated lysosomal protein has palmitoyl-CoA hydrolase activity in vitro, but does not hydrolyze palmitate from cysteine residues in proteins. Alternative splicing results in multiple transcript variants. Read-through transcription also exists between this gene and the downstream EGFL8 (EGF-like-domain, multiple 8) gene. [provided by RefSeq, Feb 2011] (NCBI Entrez Gene Database, 9374)

Increased expression (259):
EFCAB9, TNFSF4, LDB3, AZU1, FETUB, HLA-DRB1, NUDT18, MAOB, FLNC, TMEM179, PRRX1, TOMM20L, SDE2, HSPA1L, CDH22, CIMAP2, PRSS57, ALDH1A1, IRF2-DT, PRSS27, CHADL, HES5, NOD2, SPDYE4, CTRB2,
AFM, OR10A2, NME4, NXPH3, TAS2R5, CARD10, SLC5A7, ADGRE3, SPAM1, HGD, CD180, CD163, SPDEF, DGAT2L6, C19orf25, PAX8, UBASH3A, BMP5, MYO1A, RTP4, PRR22, GRP, FAM221B, MPP4, ITIH2,
GNG13, SLC10A6, F2, B3GNT8, NEU4, KCNMB1, FBLN7, PRSS22, TPSD1, RPL26L1, SPNS2, OR51L1, NRSN1, LRRD1, SPMIP10, BEND2, ALX4, ACER1, TBC1D3L, LMNTD1, ABCC11, RPS8, MED26, HSPA6, IMPG2,
ARMCX5-GPRASP2, RAG1, MINAR2, SPMIP9, OR56B2, LY6S, THSD8, EXOC1L, FAM237A, LINC02268, CIMAP1B, CFAP97D2, RAMACL, MINDY4B, F5, RPS27A, TRPA1, C10orf67, SLC22A25, LDHAL6B, MEOX1, OR8D4, RPL36A, LOC124900192, CES3,
JAML, XPNPEP2, FAM90A26, OR11A1, MIA, RNF183, TUBA4B, HNF1A, HNF1B, SOAT2, TMEM119, PABPC1L2B, SAMD11, PGLYRP1, FOXI2, MYOC, AGTR1, CCDC27, APOB, MORC1, PIP, TPPP3, TMSB10, ALOX5AP, MORN5,
C5AR1, FCRL6, GPR62, SLITRK1, ROM1, PXT1, SOSTDC1, CHRM1, NPAS4, MYLK2, KRT3, GLRB, CRYBA1, TRIM54, PCDHGA2, CCDC185, ADAM7, RPL6, GOLGA6C, WFDC6, SEC14L3, CDHR4, NANOGNB, CRYBB2, FBXL22,
PTPN20, OTC, OPRK1, TMEM132E, ITGB2, SLCO5A1, CD226, IL17B, GGN, LAMB4, HIGD2B, HLA-DMB, TCN1, ANGPTL6, NPSR1, BTG4, PCDH15, SLC36A3, IFI27, CFB, CD38, PITX2, SIDT1, GHRH, APOA5,
TAS2R43, CCDC166, GFY, FRMPD2, TMPRSS13, CAPSL, C10orf90, NYX, OR1B1, ATP6V0D2, ANXA8, POU4F3, POU4F1, KCNA5, AP1B1, SLCO6A1, EGFLAM, LRP2BP, TJAP1, TTBK1, F2R, GPT2, SEC14L6, PHPT1, ZNF714,
TRAF3IP3, ALDH1L2, SAC3D1, PRDX4, WARS2, NPM1, ZSCAN32, FSCN1, LIAS, TAC1, NEK8, TMEM70, GXYLT1, ANXA5, ANKAR, PLEKHJ1, PRICKLE1, KNOP1, SLC25A21, RAD21, IFITM3, TMEM254, MKRN1, STMP1, VASH2,
ANKRD52, CNGA1, NACA, TSR1, ZBTB45, SMIM14, PEX5L, ID3, H2BC9, PRRT2, KHDRBS2, FGF19, CLTB, DCAF8, BIRC2, DNAH5, DMD, SPP1, U2SURP, SUN1, ZCCHC8, C2orf68, PRSS8, SDK1, SNX32,
PRPF18, GJA5, RPS25, ST8SIA1, PSRC1, TMC6, VPS28, TRAPPC3, VPS45

Decreased expression (134):
- UGDH (UDP-glucose 6-dehydrogenase)
- CAPN6 (calpain 6)
- REEP4 (receptor accessory protein 4)
- CALHM6 (calcium homeostasis modulator family member 6)
- IKBIP (IKBKB interacting protein)
- TNFSF13B (TNF superfamily member 13b)
- EVL (Enah/Vasp-like)
- C16orf54 (chromosome 16 open reading frame 54)
- MAP6D1 (MAP6 domain containing 1)
- VSIG1 (V-set and immunoglobulin domain containing 1)
- HSPA12B (heat shock protein family A (Hsp70) member 12B)
- SH2D7 (SH2 domain containing 7)
- APAF1 (apoptotic peptidase activating factor 1)
- ARHGEF16 (Rho guanine nucleotide exchange factor 16)
- ARHGEF1 (Rho guanine nucleotide exchange factor 1)
- PAFAH1B1 (platelet activating factor acetylhydrolase 1b regulatory subunit 1)
- ZNF215 (zinc finger protein 215)
- TMPO (thymopoietin)
- KBTBD6 (kelch repeat and BTB domain containing 6)
- GPR183 (G protein-coupled receptor 183)
- FOXB1 (forkhead box B1)
- PLPP7 (phospholipid phosphatase 7 (inactive))
- SEPTIN3 (septin 3)
- RASSF5 (Ras association domain family member 5)
- MCRIP1 (MAPK regulated corepressor interacting protein 1)
- NIN (ninein)
- USP18 (ubiquitin specific peptidase 18)
- PSMD14 (proteasome 26S subunit, non-ATPase 14)
- EMC1 (ER membrane protein complex subunit 1)
- NABP2 (nucleic acid binding protein 2)
- HDAC11 (histone deacetylase 11)
- UBE2C (ubiquitin conjugating enzyme E2 C)
- ADPGK (ADP dependent glucokinase)
- ZNF888 (zinc finger protein 888)
- AIFM2 (AIF family member 2, ferroptosis suppressor)
- ADAMTS20 (ADAM metallopeptidase with thrombospondin type 1 motif 20)
- MIMS2 (mitochondrial inner membrane structural 2)
- GABRE (gamma-aminobutyric acid type A receptor subunit epsilon)
- PEAK1 (pseudopodium enriched atypical kinase 1)
- ADIPOR2 (adiponectin receptor 2)
- NAPEPLD (N-acyl phosphatidylethanolamine phospholipase D)
- CRACDL (CRACD like)
- HAUS2 (HAUS augmin like complex subunit 2)
- SLC5A11 (solute carrier family 5 member 11)
- PNMA8C (PNMA family member 8C)
- WLS (Wnt ligand secretion mediator)
- RELN (reelin)
- OTOA (otoancorin)
- ZNF597 (zinc finger protein 597)
- SPRR2F (small proline rich protein 2F)
- DOK7 (docking protein 7)
- CNTN6 (contactin 6)
- LTC4S (leukotriene C4 synthase)
- CRYZ (crystallin zeta)
- PCDHB10 (protocadherin beta 10)
- TMPRSS11F (transmembrane serine protease 11F)
- SLC6A1 (solute carrier family 6 member 1)
- CCDC17 (coiled-coil domain containing 17)
- S1PR1 (sphingosine-1-phosphate receptor 1)
- PIK3AP1 (phosphoinositide-3-kinase adaptor protein 1)
- SLC16A11 (solute carrier family 16 member 11)
- ADRB2 (adrenoceptor beta 2)
- DCAF4L1 (DDB1 and CUL4 associated factor 4 like 1)
- HIVEP3 (HIVEP zinc finger 3)
- FAM153A (family with sequence similarity 153 member A)
- TMEM215 (transmembrane protein 215)
- TMEM139 (transmembrane protein 139)
- HCLS1 (hematopoietic cell-specific Lyn substrate 1)
- TREH (trehalase)
- SV2C (synaptic vesicle glycoprotein 2C)
- OR56A3 (olfactory receptor family 56 subfamily A member 3)
- TFAP2E (transcription factor AP-2 epsilon)
- IRX4 (iroquois homeobox 4)
- VTCN1 (V-set domain containing T cell activation inhibitor 1)
- GREM2 (gremlin 2, DAN family BMP antagonist)
- COL17A1 (collagen type XVII alpha 1 chain)
- RAPH1 (Ras association (RalGDS/AF-6) and pleckstrin homology domains 1)
- FABP12 (fatty acid binding protein 12)
- EIF4E1B (eukaryotic translation initiation factor 4E family member 1B)
- B3GNT9 (UDP-GlcNAc:betaGal beta-1,3-N-acetylglucosaminyltransferase 9)
- CYFIP2 (cytoplasmic FMR1 interacting protein 2)
- ACOT12 (acyl-CoA thioesterase 12)
- CD247 (CD247 molecule)
- DCDC2B (doublecortin domain containing 2B)
- AP5Z1 (adaptor related protein complex 5 subunit zeta 1)
- PLEKHB1 (pleckstrin homology domain containing B1)
- DNAJB11 (DnaJ heat shock protein family (Hsp40) member B11)
- SLC61A1 (solute carrier family 61 member 1)
- CUTC (cutC copper transporter)
- SPATS2L (spermatogenesis associated serine rich 2 like)
- PTPN14 (protein tyrosine phosphatase non-receptor type 14)
- SMAD7 (SMAD family member 7)
- KATNA1 (katanin catalytic subunit A1)
- TRMT10B (tRNA methyltransferase 10B)
- DPAGT1 (dolichyl-phosphate N-acetylglucosaminephosphotransferase 1)
- KCNA3 (potassium voltage-gated channel subfamily A member 3)
- PCSK4 (proprotein convertase subtilisin/kexin type 4)
- TIGD6 (tigger transposable element derived 6)
- PNCK (pregnancy up-regulated nonubiquitous CaM kinase)
- RCBTB2 (RCC1 and BTB domain containing protein 2)
- ZNF34 (zinc finger protein 34)
- SUMO4 (small ubiquitin like modifier 4)
- ESRRB (estrogen related receptor beta)
- SMPD4 (sphingomyelin phosphodiesterase 4)
- FLT4 (fms related receptor tyrosine kinase 4)
- APP-DT (APP divergent transcript)
- RUFY3 (RUN and FYVE domain containing 3)
- PKN2 (protein kinase N2)
- ELAVL2 (ELAV like RNA binding protein 2)
- C19orf81 (chromosome 19 open reading frame 81)
- FAM168A (family with sequence similarity 168 member A)
- ZNF408 (zinc finger protein 408)
- GPR176 (G protein-coupled receptor 176)
- PWP1 (PWP1 homolog, endonuclein)
- VCL (vinculin)
- DTX3 (deltex E3 ubiquitin ligase 3)
- UBE2G1 (ubiquitin conjugating enzyme E2 G1)
- TMEM161B (transmembrane protein 161B)
- DNTTIP2 (deoxynucleotidyltransferase terminal interacting protein 2)
- COX11 (cytochrome c oxidase copper chaperone COX11)
- FBXO8 (F-box protein 8)
- MALRD1 (MAM and LDL receptor class A domain containing 1)
- MYBL1 (MYB proto-oncogene like 1)
- UTP4 (UTP4 small subunit processome component)
- PLAT (plasminogen activator, tissue type)
- ANKRD16 (ankyrin repeat domain 16)
- STK31 (serine/threonine kinase 31)
- PALM (paralemmin)
- CHRNA4 (cholinergic receptor nicotinic alpha 4 subunit)
- HIBADH (3-hydroxyisobutyrate dehydrogenase)
- BORCS6 (BLOC-1 related complex subunit 6)
- CPXM2 (carboxypeptidase X, M14 family member 2)
- WDR82 (WD repeat domain 82)
- FNDC3A (fibronectin type III domain containing 3A)
